Set: CA-37-NI01_10uM
Species: Homo sapiens
Database: Harmonizome dataset NIBR DRUG-seq U2OS MoA Box Gene Expression Profiles
Description: Dose=10uM, 6-cyclopropyl-N-[(4,6-dimethyl-2-oxo-1H-pyridin-3-yl)methyl]-1-propan-2-ylpyrazolo[3,4-b]pyridine-4-carboxamide, PRC2/EZH2;EZH2 targeting EZH2 (Novartis, 9269197)
Link: https://pubchem.ncbi.nlm.nih.gov/compound/9269197
Set type: drug perturbation
Association: gene-drug perturbation associations by differential expression of gene following drug perturbation
Measurement: gene expression by RNA-seq

Increased expression (55):
- MT2A (metallothionein 2A)
- TGM2 (transglutaminase 2)
- TIMP1 (TIMP metallopeptidase inhibitor 1)
- KISS1 (KiSS-1 metastasis suppressor)
- ITGB5 (integrin subunit beta 5)
- VGF (VGF nerve growth factor inducible)
- RNF145 (ring finger protein 145)
- HMGA1 (high mobility group AT-hook 1)
- PHC2 (polyhomeotic homolog 2)
- MYL2 (myosin light chain 2)
- KRT18 (keratin 18)
- NPC2 (NPC intracellular cholesterol transporter 2)
- SCG5 (secretogranin V)
- ARPC1B (actin related protein 2/3 complex subunit 1B)
- ATP6V0B (ATPase H+ transporting V0 subunit b)
- DNMBP (dynamin binding protein)
- MMP9 (matrix metallopeptidase 9)
- TM4SF1 (transmembrane 4 L six family member 1)
- PPDPF (pancreatic progenitor cell differentiation and proliferation factor)
- CD59 (CD59 molecule (CD59 blood group))
- FXYD5 (FXYD domain containing ion transport regulator 5)
- ETV4 (ETS variant transcription factor 4)
- CTSB (cathepsin B)
- RHOF (ras homolog family member F, filopodia associated)
- MFSD2B (MFSD2 lysolipid transporter B, sphingolipid)
- RPS11 (ribosomal protein S11)
- TSTD1 (thiosulfate sulfurtransferase like domain containing 1)
- SMAGP (small cell adhesion glycoprotein)
- CST3 (cystatin C)
- COL13A1 (collagen type XIII alpha 1 chain)
- CCN2 (cellular communication network factor 2)
- INSL4 (insulin like 4)
- UBALD2 (UBA like domain containing 2)
- HDAC5 (histone deacetylase 5)
- CAV1 (caveolin 1)
- C12orf57 (chromosome 12 open reading frame 57)
- SYTL3 (synaptotagmin like 3)
- RHOG (ras homolog family member G)
- GLRX (glutaredoxin)
- KIFC3 (kinesin family member C3)
- CATSPER1 (cation channel sperm associated 1)
- FOSL1 (FOS like 1, AP-1 transcription factor subunit)
- LSM7 (LSM7 homolog, U6 small nuclear RNA and mRNA degradation associated)
- CD63 (CD63 molecule)
- HRNR (hornerin)
- RPS9 (ribosomal protein S9)
- CDK2AP2 (cyclin dependent kinase 2 associated protein 2)
- ITGA3 (integrin subunit alpha 3)
- DMAC1 (distal membrane arm assembly component 1)
- SERPINA1 (serpin family A member 1)
- COL4A2 (collagen type IV alpha 2 chain)
- QSOX1 (quiescin sulfhydryl oxidase 1)
- SPNS1 (SPNS lysolipid transporter 1, lysophospholipid)
- IL18 (interleukin 18)
- HHIP (hedgehog interacting protein)

Decreased expression (50):
- PDLIM1 (PDZ and LIM domain 1)
- SCD (stearoyl-CoA desaturase)
- CPA4 (carboxypeptidase A4)
- AP1M2 (adaptor related protein complex 1 subunit mu 2)
- FDFT1 (farnesyl-diphosphate farnesyltransferase 1)
- ACTG1 (actin gamma 1)
- TPM1 (tropomyosin 1)
- ERG28 (ergosterol biosynthesis 28 homolog)
- FADS2 (fatty acid desaturase 2)
- SOX4 (SRY-box transcription factor 4)
- S100A10 (S100 calcium binding protein A10)
- MAB21L4 (mab-21 like 4)
- KRT80 (keratin 80)
- EDN2 (endothelin 2)
- DHCR7 (7-dehydrocholesterol reductase)
- TMSB4X (thymosin beta 4 X-linked)
- RHOB (ras homolog family member B)
- SOAT2 (sterol O-acyltransferase 2)
- SH3D19 (SH3 domain containing 19)
- SLC25A23 (solute carrier family 25 member 23)
- NPPB (natriuretic peptide B)
- LMBR1 (limb development membrane protein 1)
- TKT (transketolase)
- PLEKHG3 (pleckstrin homology and RhoGEF domain containing G3)
- INSIG1 (insulin induced gene 1)
- MVK (mevalonate kinase)
- ALOX5 (arachidonate 5-lipoxygenase)
- GADD45B (growth arrest and DNA damage inducible beta)
- SNAPC1 (small nuclear RNA activating complex polypeptide 1)
- MSMO1 (methylsterol monooxygenase 1)
- CEBPG (CCAAT enhancer binding protein gamma)
- KIAA1671 (KIAA1671)
- ACKR3 (atypical chemokine receptor 3)
- DBI (diazepam binding inhibitor, acyl-CoA binding protein)
- CYB5A (cytochrome b5 type A)
- CNN1 (calponin 1)
- TMEM37 (transmembrane protein 37)
- HSPB8 (heat shock protein family B (small) member 8)
- FAM204A (family with sequence similarity 204 member A)
- SSC4D (scavenger receptor cysteine rich family member with 4 domains)
- SYNPO (synaptopodin)
- TGFB2 (transforming growth factor beta 2)
- PFDN1 (prefoldin subunit 1)
- MPC1 (mitochondrial pyruvate carrier 1)
- CCND2 (cyclin D2)
- CS (citrate synthase)
- SPTAN1 (spectrin alpha, non-erythrocytic 1)
- IDH1 (isocitrate dehydrogenase (NADP(+)) 1)
- RAB32 (RAB32, member RAS oncogene family)
- CRYBG2 (crystallin beta-gamma domain containing 2)
